Organism: Rattus norvegicus
Source: Enrichr library DrugMatrix
Set type: genes differentially expressed in rat or human cells and tissues after a compound
Resource: https://ntp.niehs.nih.gov/drugmatrix/

Up-regulated or higher (301):
Atp5f1a, Gch1, Tmed9, Rab5if, Eif4a1, Hprt1, Fmo3, Khk, Ppa1, Bri3, Ldhal1, Vdac3, Ybx3, Akr1d1, Fetub, RGD1563521, Nnt, Calm2, Grpel1, Sephs2, Nek7, Cisd1, Selenoi, Trpm7, Tceal8,
Cnppd1, Rcl1, Vkorc1, Comt, Mbl1, Nlgn2, Sult1e1, Cdc50a, Cyp2c6, Cops4, Hypk, Abcb11, Slc37a4, Mrps30, Enc1, Dync1i2, Akr1c14, Ndfip1, Zfand6, Adora3, Pkp2, HSD3B, Creg1, Fth1, Stat3,
Pcsk6, Ergic1, Atp5f1c, Cyp51, Ubl3, Cyp2c22, Rsl1d1, Polg2, Gstt3, Zfp110, Havcr1, Rpsa, G3bp2, Ndufs2, Pdk1, Plpbp, Hadh, Minpp1, Sdhd, Ece1, Nob1, LOC679725, Ankrd13c, Cbfb, Hp,
Ahcy, Chd1l, Abca8a, Selenop, Glyatl2, Uqcrh, Fmo5, Lyplal1, Apoa2, Dstn, Cldn3, Htra1, Pdcd2, Rnf139, Pfkfb1, Me1, Stard10, Kti12, Tmem256, Pacc1, Nrbp2, Cfi, Zfp189, Memo1, Gstm1, Gsta3,
A2m, Sdcbp, Serpina3n, Rbis, Dusp11, Serpina10, Rnf130, Scp2, Mtss1, Tle1, Slc2a2, Nipsnap3a, Itpa, Gars1, Ndufa5, Pxmp4, Mat1a, Hmgb1, Rps10, Hnrnpk, Tmem176a, RGD1564906, Srsf11, Eif2s1, Timm10,
Ctbs, Mtpn, Rbbp7, Arl8b, Pbld1, Aadac, Ugp2, Pah, Gls2, Retreg1, Popdc2, Cp, Uba2, Atp1b1, Osbpl9, Fasn, Gpat4, Mgat4b, Wdr12, Ppif, Yars1, Itih4, Avpr1a, Tacr1, Nifk,
Hspe1, Orm1, Ube2g2, Cd302, Chpt1, Asgr2, Slco2b1, Rpl23, Cks1b, Rps8, Tat, Hadhb, Ammecr1l, Zc3h15-ps3, Nupr1, Il6r, Snx2, Psmb7, Sec23b, Tmem11, Rpl32, Hsd17b10, Eif3h, Rps7-ps20, Mgst1,
Btf3, Ndufv2, Serp1, C4bpb, Selenof, Nme1, Rdh16, Glul, Rnpc3, Rpl6, Nr1i2, Ptcd3, Lurap1l, Kdelr1, Pon2, Dlat, Aldh6a1, Lamp1, Gckr, Nme2, Atp5mf, UGT1A6, Decr1, Ctsl, Pgcka1,
CES5, Ube2b, Plpp5, Cyp2a2, Spp2, Txn1, Ppp1cb, Npm1, Eif5, Wbp1l, Erlin1, Cltc, Tgoln2, Cfap20, Ethe1, Prph, Bpnt1, Aadat, Rbp1, Nomo1, Bkgd, Lypla1, Sds, Rps6, Hhex,
Tspan12, Ivd, Rps17, Sorbs1, Baz1a, Cand1, Tmed7, Cxcl1, Icam1, Ppp2ca, Cdv3l1, Apoa5, Ugt2b15, Psme1, Ppcs, Mrpl16, Acat1, Ddc, Pnrc2, Acp3, Glod5, Cyp2c11, Cars1, Hacl1, Rpl10,
Ugdh, Rps3a, Snx5, Zfp260, Ltap1, Dhtkd1, Ndufb11, Cyp3a18, Col4a1, Pnpla2, Rida, Gsta2, Slc38a2, Gchfr, Cdo1, Acsl4, Nedd4l, Ivns1abp, Cmbl, Acly, Upb1, Prdx1, Ftcd, Dpyd, Ca3,
Emc3, Rps19, Rpl35a, Cyp7a1, Timcc, Ehhadh, As3mt, Ndufs6, Tmem38b, Pcbp1, Mat2b, Cept1, Mfsd2a, Nop58, Ddx27, Sult1a1, Vtn, Mrps5, Kdelr2, Nudt4, Arf5, Apcs, HIAT1, Enpp3, Alb

Down-regulated or lower (299):
Fgb Agpat2 Psmg1 Sigmar1 Kynu C13h1orf115 Pgk1 Dgat2 Ube2l6 Stmp1 Tubb4b Hectd1 Tob2 Fahd1 Smpd1 Msmo1 Dpys Rcbtb2 C18h18orf32 Pdia4 Psma6 Ndufs7 Mag Pnrc1 LOC685548
Etfb Gsap Gck Sdf2l1 Serping1 Klf6 Sptbn1 Nr1h4 Alad P4hb Nme3 Arg1 Gk Mrpl28 Hmgn1 Nfib Fads1 Tmem150a Trappc1 Adipor2 Baat Fabp7 Clcn1 Tmem50a Mtarc2
Nit1 Xylb Gda Rarres2 Cdc42 Polr2i Fabp1 Suclg1 G0s2 Hsd17b6 Abhd14b R3hdm2 Retsat Rnf10 Aldh3a2 Pgam1 Psma4 Mvd Serpind1 Osgin1 Nsdhl Clec4f Plpp3 Bsg Phlda3
Tspan31 Mgat3 Crat Notch2 Sparc Adhfe1 Sdc2 Rab38 Pts Fam162a Mrps12 Ubqln1 Bckdhb Tst Hnrnpa1 Serpina3c Acaa2 Hmga2 Enpep Srd5a1 Ndufb8 Isca2 Ibsp Dio1 Sult2a1
Mpp1 Creld2 Ddx6 Cyp4f6 Itih3 Cbs Ang Hrg Cpeb4 Eef1b2 Dhrs3 Akr1a1 Arap1 Lage3 Cideb Sdhb Fcgrt Rb1 Marchf6 Tmbim6 Cox7b Brd2 Sert1 Slc25a10 Rack1
Atp5f1d Fdft1 Snx3 Rpl39 Cisd3 Ccl6 Depp1 Jun Acsl1 Hsd3b7 Selenbp1 Gjb1 Lamtor1 Coa5 Dnpep Ndufaf8 Dab2ip Apoa1 Prodh2 Atp5mc1 Ifrd1 Pdia3 Urah Slc7a9 Copz1
Srrm2 Plg Apoe Cyp2e1 Slpi Nr1h3 Mcee P2ry2 Rhot1 Eef2 Slc39a4 Mst1 Ttc1 Canx Atp5mc2 Slc22a18 Abcc6 Echs1 Septin9 Stat2 Asgr1 Cpn1 Pemt Manf Gnmt
Nrep Slc25a30 Fbp1 RT1-Da G6pc1 Id2 Gucy1b2 Clu Secisbp2l Cd74 Wbp2 Capn15 Mgat1 Smad5 Hal Adamtsl4 Araf Smim14 Ndel1 Acaa1b Snrnp25 Cuta Os9 Plbd2 Pdia5
Map2k5 Erp29 Tsc22d1 Cdh17 Tent2 Pon1 Tmem14c Ncln Lamp2 Atf3 Lrp1 Arhgef19 Kcna2 Rab29 Mrpl43 Lman1 RGD1565157 Hao2 Proc Cpd Nfe2l2 Ccdc47 Diaph1 Atp5mc3 Mrfap1
Clp1 Psma1 Cdh1 Banf1 LOC120101643 Papss2 Stmn1 Kank1 Psmb3 Znrf1 Gclc Acta2 Tmem205 Pgls Pabir1 Acadl Cyb5a Cpb2 Insig2 Btg2 Cyp1a2 Ltbp4 Csrp1 Ip6k1 Gc
Cope Psmd4 Pmvk Cr1l Hspa5 Cavin3 Zfp36l1 Dusp2 Larp4b Cox7a2l Mvk Slc19a2 Dnajc3 RGD1565889 Tmem53 Ctdsp1 Ebp Thada Mtarc1 Serpina3m Slc25a25 Helz2 Faap24 Bms1 Tmem97
Cxcl12 Amacr Ces1c Cxxc5 St3gal6 S100a16 Uba3 Akr7a3 Pck1 Stac3 Tagln2 Pnp Slc22a7 Pigr Apoc1 Ssna1 Slc34a2 Adh1c Ei24 Eci3 Lcat Rnase4 Oaf Grhpr

Gene list: Nateglinide-625 mg/kg in CMC-Rat-Liver-5d
